CPC006 SKM1 6H-BRD-K19295594-11.1
Homo sapiens, Enrichr library LINCS L1000 Chem Pert

Set type: genes differentially expressed after treatment with a drug or compound
Resource: https://clue.io/

Up-regulated or higher (96):
AAK1 ADCY2 ADH5 AGK AMPD1 AMPD2 AP1M2 AQP1 ASRGL1 ASS1 ATN1 ATP11A ATP2B1 ATP6V0A2 ATP6V0C ATP9A BATF BBS4 BCKDK BCL10 BET1 BNIP3L BTBD2 C2CD5 C6orf62
CALCRL CCN2 CDH3 CDHR1 CEP76 CEP83 CHRDL1 COL10A1 COL16A1 COL8A2 COPZ2 CRHR2 CTRB2 DCAF10 DNAI2 DNTTIP2 DRD2 DSG2 EDNRB EIF1AX EIF4B EPOR ERLIN1 FAM13B FAM184A
FOSL2 GAR1 GLRX GNL3L GREM2 GRID2 GYS1 H3C11 HCFC2 HDC HDGFL3 HEMK1 HLF HLTF HNRNPH2 HTR3A IFNA2 IL13RA1 IL27RA ITFG2 JUN KIF5C MAIP1 MFNG MNAT1
NALF2 NAXD NOTCH1 NPAS2 PLP1 PLXDC1 PLXNA1 RAE1 RBM15B RNASEH2A RRP8 SCYL3 SLC25A13 SLC25A46 SNCA SPPL2B STX1A TRIM13 UBE2C UBQLN2 XK

Down-regulated or lower (66):
KAZN, BABAM2, NRIP3, NTRK2, ATP5MJ, VCL, ALDOA, DPF2, ANXA11, GOSR1, PSD3, CORO1A, PID1, FGA, BBIP1, DPYSL4, ATF5, ANKRA2, MPP3, PRY, CYLD, CLEC16A, MELK, HOXD10, DDR1,
BBS9, ULK2, ALDH3A2, DSN1, ICAM3, LHX1, RFC5, KLHL21, NRG1, TJP1, IL15, CLEC1B, NMT1, IGFBP1, TDRD3, AGPAT4, AKTIP, TOMM34, SMNDC1, IL6ST, ACOT9, BTN2A2, ZNF586, ALDH9A1, ADAMTS8,
GATA3, HSPH1, RAB11B, AGRN, IGHM, NRIP2, CTSD, USP22, ARHGEF6, NCR3, ASAP3, ARHGAP11A, KAT7, ATXN7L1, IFT122, SNHG20
